# WASHC5

Organism: Homo sapiens
Source: CM4AI KOLF21J CRISPRi Gene Perturbation Atlas, Harmonizome

Up-regulated genes (200):
DR1, KIAA1958, INSRR, UGT3A2, MCHR2, PTEN, DUSP29, PTPRU, CSNK2A2IP, TRIM67, HNF4A, GALNT17, GPD1, OCM, CNTFR, SLC9A8, RCVRN, CROCC, ADNP, FOXD1, TCP11, ABCA9, C16orf86, GALR3, CTXND2,
TMEM212, CELA2A, NEUROD1, ASCL3, BHMT, LCN10, IRX4, EDDM3A, TRIM29, HGD, SULT4A1, AQP8, DUSP2, AOC1, CFP, IGIP, FPR1, ANKS4B, PRB4, ISL2, C11orf91, THSD1, ADORA3, IFIT1, ATRX,
ABCG4, DNAH12, SPACA5, PCDHGB3, INPPL1, CLCF1, TMEM52B, TNC, ZAP70, YWHAH, ZNF705A, C20orf204, BTNL8, DUSP7, SPINK9, STRN3, MSX2, OR6J1, TDRD9, CLIC5, PLBD2, UCP3, CD27, TDRD7, DAND5,
CLDN14, AKAIN1, MYBPHL, NHLRC4, TASOR, FOLR1, TFPI, SNAP47, PHOSPHO1, BIRC6, LOC122539214, RIIAD1, ZNF506, SCML4, TBC1D3L, RSPH10B2, MYO19, LRG1, PYDC5, ROS1, NPIPB7, CYP2C9, HMX3, TEX13C, ADAM19,
LOC124903372, HPCAL4, OR10A2, OVCH1, MILR1, NEXN, TERB1, OR2AG1, TJAP1, ANXA8, SYTL4, PSG8, SLC2A2, OR52N4, KRTAP13-4, TFE3, FRA10AC1, LHX5, PARG, ABCA4, ALPL, HOXD13, ARHGDIB, NRN1, LRRD1,
SIX2, OLAH, LRRN4CL, GIMAP8, UNKL, KIT, OR51B2, GPR150, PRDM7, KAZALD1, CNOT10, KLK3, ANKRD62, SEMA4A, DBH, NT5DC4, ELFN1, GNLY, KBTBD3, TTBK1, PANK3, ANKRD16, TLR9, BARX1, CATIP,
C1QTNF8, APOB, PNLIPRP1, TAS2R5, TMC2, MRPS11, COLEC10, CFAP157, ZNG1C, ARMCX5-GPRASP2, AVL9, SAA2, GJA3, ATF6B, SLC1A4, GJC2, CPHXL, NR1I2, ALDH1A2, CABCOCO1, SCARB1, FFAR4, ETV3L, PHOX2A, LRRC71,
EML1, SUPT20H, PMP2, TEX46, CDC42BPB, CLEC19A, ANKRD22, RHEX, REN, CDK13, MUC5B, RBM26, PRIM2, TIMM8B, TNFSF13, ANGPT4, SBSN, DEFB134, PPP1R14D, GRAPL, OTOP2, CRYAA, SMN1, SMCO3, DNAH8
